Set: WDHD1
Organism: Homo sapiens
Source: Harmonizome dataset CM4AI KOLF21J CRISPRi Gene Perturbation Atlas
Set type: gene perturbation
Association: gene-gene perturbation associations by differential expression of gene A following perturbation of gene B
Measurement: gene expression by RNA-seq
WD repeat and HMG-box DNA binding protein 1. The protein encoded by this gene contains multiple N-terminal WD40 domains and a C-terminal high mobility group (HMG) box. WD40 domains are found in a variety of eukaryotic proteins and may function as adaptor/regulatory modules in signal transduction, pre-mRNA processing and cytoskeleton assembly. HMG boxes are found in many eukaryotic proteins involved in chromatin assembly, transcription and replication. Alternative splicing results in two transcript variants encoding different isoforms. [provided by RefSeq, Jul 2008] (NCBI Entrez Gene Database, 11169)

Increased expression (346):
PGF, UBAP1L, GIPR, MYBPC1, RAMP1, SCN1B, TIE1, UNC13C, HCLS1, TRPC7, PPP1R3D, TRIM72, HIGD1B, CCDC68, KCNH6, TBX10, RAB9B, NLRP6, FAM178B, F13A1, PIK3C2G, RASGRF1, CFAP54, HHAT, GLDN,
GDA, WFDC8, FGF23, CTSF, LOC124904542, EIF4E1B, RGS22, GNRHR, SGSH, CHRNB4, KLK14, HFE, RDH12, KLHDC1, COX6B2, CRYZL2P-SEC16B, PABPC1L2A, CDC42EP1, CFAP206, ESPL1, FGD6, LYST, UGT1A8, NANOS3, ELMO3,
TMEM176A, SIX1, UPK3A, SLC5A8, NPFF, TREM2, CDH7, USP26, JAG2, TNFRSF13B, BNIPL, GIP, CD19, GJA4, CDNF, SERF1B, CA9, B3GALT4, PTGER2, MOGAT3, KCNIP3, PARP10, SLC28A3, MAGED4, CCDC39,
GMNC, S100A5, SPINK14, LRRC63, ASMT, OTUD6A, TNFAIP3, DPEP1, SLC4A9, C8orf48, SLC25A41, EDEM1, GJB5, SHC2, PDE7B, ASPG, SNAP25, FCRL5, SLC23A1, ZNF233, NT5E, GJA5, SPATA31H1, SMLR1, LEAP2,
CYP2C8, MYZAP, IGSF23, WDR64, PIRT, NHLH1, BDKRB2, RASD1, LOC124901872, MAP6D1, SPATC1, ARL14EPL, GATA3, CEACAM8, FMO3, OTOR, PNMA6F, APP-DT, PRRT1B, SPAAR, TMEM238L, H4C4, SPDYE10, UBE2L5, TENT5D,
TEX46, CFAP157, PWWP3B, ACP3, BORCS6, MT3, GATA4, LEKR1, TMEM233, HEMK1, ANXA10, SP140, TNFRSF19, EDAR, TRIM68, TEX101, TUBA3D, TNFSF13B, COX7A1, SOX21, ATP13A5, CPNE5, SLC22A10, OR2AT4, OVOL3,
ADGRG1, TBC1D9, HSH2D, TUBA4B, CNTN3, SOAT2, GPR85, HAL, OOSP1, MPPED1, ZNF862, ADGRB1, PRR18, C1QL3, TBX5, ZAN, DNAJC5, HCAR1, NUTM1, CRYBB3, PKHD1L1, CAMK2A, ZNF624, SLC11A1, SLC6A12,
CREG2, PGK1, CLEC4G, HUS1B, MAMLD1, XK, P2RY11, COX7B2, MUC16, C11orf96, ADGRA2, ZMYND15, COL11A2, PMP2, STAB2, MCIDAS, TIGIT, RAI1, FBXO32, KRTAP5-11, TCEA3, GRIN1, NLRC3, SYN3, CSTA,
GANC, EFCAB8, SYNPO, PLEKHN1, LDLRAD2, EFCAB12, SPATA16, PLA2G2C, KCNA5, OTP, PCSK1, OPALIN, ADAM11, TTC29, SMPD3, TMEM255A, NPM2, ART4, ITGAM, ITGAL, NYX, ANAPC2, VWA3A, BCO1, PPP1R14C,
CER1, FOXP2, TEX12, KLK3, ILDR2, SAMD5, PTPN20, CDH17, PRPH2, PYGO1, IP6K3, SOSTDC1, LYPD5, CHST2, HYPK, FXYD2, GALP, CD34, MNX1, TFCP2L1, NEFH, SGK2, TMEM213, MST1R, CPTP,
IFNE, SLCO1C1, TMEM156, FXYD3, TECTA, SLC37A2, IL2RB, ADH4, AVP, CLCN1, OVCH1, ITIH6, ITIH4, HES2, ZNF804A, ARID5B, LHX6, TECTB, FOXP3, PTCRA, ITPKA, WDFY4, SLC24A4, ACKR3, MAPK11,
NTSR1, SLC24A5, TMEM86B, ACSM1, TCF21, STMND1, SP100, PRSS53, CHST8, SLC25A21, CR1L, THAP2, WNK1, NBEAL2, C8orf88, COX10, ALDH1A1, ATP8B3, ATP5MGL, PPP2R5B, EPHX4, ACTL6B, RBSN, EEIG1, H3C6,
FKBP6, TGFBR3, ZNF517, RNASE4, ICOSLG, CASP8, RBM43, VPS37D, PIK3R5, PTCHD4, HAPLN1, BOC, LTBR, CARM1, HTR1D, ZBTB40, AGMO, SNTG2, TYMS, RAMACL, DNMT3B, ANXA3, ANKS6, PBX3, ZNF322,
MAT2B, SNAP91, SNRPG, TENM1, GKAP1, MRS2, NAV1, ACAD8, CERK, DNAJC4, ATL1, NR2C2AP, SCP2, KIAA1549L, GPR139, MARCHF1, GTPBP8, ZC3H7A, NEU3, HEBP1, TXNL4A

Decreased expression (167):
APPL2, STBD1, HMGCS1, ZNF214, MIEF2, TMEM17, DPPA2, CYP4V2, MGLL, BAALC, NUTM2G, ESYT3, CMTM1, CCDC159, CA4, PCDH9, MN1, SV2C, TNS4, SLCO1B1, SYCE3, IQUB, CHD3, SLC22A4, LOC112694756,
CFAP161, ZNF488, CFAP73, CFAP53, ZNF112, GLB1L, SPEF2, ADPRHL1, TNNC1, PRIMA1, FMO5, NTF4, ZNF829, NPR1, SZT2, DRC9, USF3, RUVBL1, TRMT2A, KIAA0753, TAS2R4, CPT1A, CNN2, SLC2A6, HASPIN,
IGFBP6, ANKRD54, ARHGAP45, CIAO2A, NUCKS1, SPDYE21, ZMYM4, DACT2, THAP11, TRIM24, ESRP1, RTKN2, CXCL12, AMZ2, TSPAN9, DCLRE1B, MSI2, ZNF574, PRSS48, MMP25, PAWR, AGFG2, HSD17B6, TRIP12, TBC1D8B,
TSTD2, CKMT2, SNAP23, DNMT1, SORBS3, TECPR2, NRBP1, AP5Z1, SLC26A6, TBCCD1, INF2, WDR17, PHF14, ZSWIM3, FAS, ZNF578, TIGD1, MFSD11, BRME1, NOSIP, MRPL9, MAP2K7, REPS1, NDUFAF5, PLEKHJ1,
STIM2, DNAJA1, TRAPPC13, NFXL1, ZDHHC14, ZNF808, NAGPA, CLGN, GRIPAP1, CYTH3, AGO2, MAP2K5-DT, RND1, NALCN, ANKRD27, MDN1, TMLHE, CFAP298, COPS4, UBA2, RGS5, RBM6, ENTREP3, ZDHHC23, RADX,
USP6, RPL21, NR1D1, RHOB, ZNF616, ARSD, AHSP, ART3, NDST3, CSRP1, DGKG, ZNF284, BMP4, USO1, DMTF1, VEZF1, OLFM2, EIF4A3, CHD4, ZNF506, WDR72, ARPIN, UAP1L1, CRIPTO3, NPIPB12,
H2BC18, NAALADL1, ISM1, VRTN, WDR48, WDHD1, PDS5A, MTERF3, EXOC6B, BDP1, DAB2, FZD4, MPC2, NUDT8, KNOP1, ZNF280C, TIMM8B
